BBL003126
Homo sapiens, Harmonizome dataset DeepCoverMOA Drug Mechanisms of Action

Link: https://pubchem.ncbi.nlm.nih.gov/compound/44610603
Set type: drug perturbation
Association: gene-small molecule associations by differential expression of gene following small molecule perturbation
Measurement: protein expression by mass spectrometry

High expression (100):
KMT2B, ADCY10, MINDY4, ZNF776, CEP120, RAB11FIP2, LRRC46, SYDE1, ZBED2, ZNF714, B4GALT7, SFXN5, PROSER3, RNF146, PVR, B4GALNT1, LMTK2, SH3PXD2A, ANTKMT, USP12, WDR76, KLHL23, GARRE1, VPS13D, ARID4A,
MREG, MDK, NR1D2, RNF168, ARSD, STRADA, TRIM11, ZNF787, FBXO42, PRMT9, RBM18, OTULINL, FAM135B, DKK1, FCHO2, TMEM184C, MEAK7, TBC1D12, KDM5C, GTPBP2, ANKRD13C, SORBS1, GORAB, IFITM3, ZFHX3,
CASKIN1, HDAC3, ZDHHC2, ZC4H2, ZNF616, PATZ1, MTF1, ANKRD18B, TMEM168, NEU3, SGCE, JUN, NCOA7, IFIT1, CTNND2, ZIC2, MAP3K2, DMTN, TYSND1, PDE4DIP, CASTOR2, ATP2A1, INPP5J, ZC3HAV1, TMEM14C,
ELOC, FBXL20, ZFYVE28, ARHGEF26, FAT3, ZNF670, LZTR1, LSM10, CUL7, LMO7, SARDH, RIOK3, RAB4A, SEC14L1, SCRN3, RPL37A, CAND2, KCTD5, ADPRH, EXOG, CENPI, TMEM242, DNAL1, ASPHD2, ASNSD1

Low expression (97):
- PEX6 (peroxisomal biogenesis factor 6)
- LYSMD3 (LysM domain containing 3)
- PIP (prolactin induced protein)
- AZGP1 (alpha-2-glycoprotein 1, zinc-binding)
- QKI (QKI, KH domain containing RNA binding)
- MCFD2 (multiple coagulation factor deficiency 2, ER cargo receptor complex subunit)
- SLC25A21 (solute carrier family 25 member 21)
- PIGW (phosphatidylinositol glycan anchor biosynthesis class W)
- WNT10B (Wnt family member 10B)
- CD99 (CD99 molecule (Xg blood group))
- NEK3 (NIMA related kinase 3)
- ZNF92 (zinc finger protein 92)
- KDM6A (lysine demethylase 6A)
- MMP14 (matrix metallopeptidase 14)
- MDM2 (MDM2 proto-oncogene)
- TSTD1 (thiosulfate sulfurtransferase like domain containing 1)
- ARHGAP44 (Rho GTPase activating protein 44)
- TPM4 (tropomyosin 4)
- DNAH12 (dynein axonemal heavy chain 12)
- S100A14 (S100 calcium binding protein A14)
- TNNI3K (TNNI3 interacting kinase)
- ARMC5 (armadillo repeat containing 5)
- MED7 (mediator complex subunit 7)
- TMOD2 (tropomodulin 2)
- GID8 (GID complex subunit 8 homolog)
- HLA-F (major histocompatibility complex, class I, F)
- GLRX (glutaredoxin)
- C6orf47 (chromosome 6 open reading frame 47)
- GGACT (gamma-glutamylamine cyclotransferase)
- CUTA (cutA divalent cation tolerance homolog)
- PFDN1 (prefoldin subunit 1)
- CSTF2 (cleavage stimulation factor subunit 2)
- CCPG1 (cell cycle progression 1)
- ZNF165 (zinc finger protein 165)
- TMSB10 (thymosin beta 10)
- MXRA7 (matrix remodeling associated 7)
- MAN2A2 (mannosidase alpha class 2A member 2)
- LTAP1 (lipid transport auxiliary protein 1)
- PRR3 (proline rich 3)
- MARF1 (meiosis regulator and mRNA stability factor 1)
- HEMK2 (HemK methyltransferase 2, ETF1 glutamine and histone H4 lysine)
- TMEM41B (transmembrane protein 41B)
- ADIRF (adipogenesis regulatory factor)
- HNRNPU (heterogeneous nuclear ribonucleoprotein U)
- TIMM8A (translocase of inner mitochondrial membrane 8A)
- LGALS3 (galectin 3)
- DCTPP1 (dCTP pyrophosphatase 1)
- EXPH5 (exophilin 5)
- HSBP1 (heat shock factor binding protein 1)
- LGALS1 (galectin 1)
- ATXN3 (ataxin 3)
- SOX4 (SRY-box transcription factor 4)
- MPV17L2 (MPV17 mitochondrial inner membrane protein like 2)
- MAPKBP1 (mitogen-activated protein kinase binding protein 1)
- TMEM68 (transmembrane protein 68)
- NUP62 (nucleoporin 62)
- ZNF428 (zinc finger protein 428)
- MITD1 (microtubule interacting and trafficking domain containing 1)
- TPM3 (tropomyosin 3)
- DENND5B (DENN domain containing 5B)
- SLC19A2 (solute carrier family 19 member 2)
- KDELR1 (KDEL endoplasmic reticulum protein retention receptor 1)
- LEPROTL1 (leptin receptor overlapping transcript like 1)
- ACY1 (aminoacylase 1)
- CD63 (CD63 molecule)
- SS18 (SS18 subunit of BAF chromatin remodeling complex)
- CBARP (CACN subunit beta associated regulatory protein)
- MIF (macrophage migration inhibitory factor)
- MKS1 (MKS transition zone complex subunit 1)
- CLTA (clathrin light chain A)
- TMEM231 (transmembrane protein 231)
- HSPA1L (heat shock protein family A (Hsp70) member 1 like)
- MED8 (mediator complex subunit 8)
- VEZT (vezatin, adherens junctions transmembrane protein)
- ZNRD2 (zinc ribbon domain containing 2)
- NAT9 (N-acetyltransferase 9)
- SSH2 (slingshot protein phosphatase 2)
- PPM1F (protein phosphatase, Mg2+/Mn2+ dependent 1F)
- AP1S3 (adaptor related protein complex 1 subunit sigma 3)
- CROCC2 (ciliary rootlet coiled-coil, rootletin family member 2)
- RP9 (RP9 pre-mRNA splicing factor)
- MRPL12 (mitochondrial ribosomal protein L12)
- ARHGEF10L (Rho guanine nucleotide exchange factor 10 like)
- RDH10 (retinol dehydrogenase 10)
- TYW3 (tRNA-yW synthesizing protein 3 homolog)
- WWOX (WW domain containing oxidoreductase)
- NUCB1 (nucleobindin 1)
- DERPC (DERPC proline and glycine rich nuclear protein)
- MAPK8IP3 (mitogen-activated protein kinase 8 interacting protein 3)
- P4HA1 (prolyl 4-hydroxylase subunit alpha 1)
- CA8 (carbonic anhydrase 8 (inactive))
- ATP6V1F (ATPase H+ transporting V1 subunit F)
- XTBD1 (XRN2 binding domain containing 1)
- CHML (CHM like Rab escort protein)
- MRPL50 (mitochondrial ribosomal protein L50)
- HINT3 (histidine triad nucleotide binding protein 3)
- ACTR3B (actin related protein 3B)
